LJP009 A375 24H-sunitinib-0.37
Homo sapiens, Enrichr library LINCS L1000 Chem Pert

Set type: genes differentially expressed after treatment with a drug or compound
Resource: https://clue.io/

Up-regulated or higher (66):
- ACSL1 (acyl-CoA synthetase long chain family member 1)
- ADRB2 (adrenoceptor beta 2)
- APOLD1 (apolipoprotein L domain containing 1)
- ARAP2 (ArfGAP with RhoGAP domain, ankyrin repeat and PH domain 2)
- ARID5B (AT-rich interaction domain 5B)
- ASAP2 (ArfGAP with SH3 domain, ankyrin repeat and PH domain 2)
- ATF3 (activating transcription factor 3)
- CCN1 (cellular communication network factor 1)
- CCND1 (cyclin D1)
- CDKN1A (cyclin dependent kinase inhibitor 1A)
- COL11A1 (collagen type XI alpha 1 chain)
- COL15A1 (collagen type XV alpha 1 chain)
- DDB2 (damage specific DNA binding protein 2)
- DHRS2 (dehydrogenase/reductase 2)
- DLC1 (DLC1 Rho GTPase activating protein)
- DLX2 (distal-less homeobox 2)
- EGR1 (early growth response 1)
- EMP1 (epithelial membrane protein 1)
- ENPP1 (ectonucleotide pyrophosphatase/phosphodiesterase 1)
- FAM107A (family with sequence similarity 107 member A)
- FOLR1 (folate receptor alpha)
- FYN (FYN proto-oncogene, Src family tyrosine kinase)
- GADD45A (growth arrest and DNA damage inducible alpha)
- GRWD1 (glutamate rich WD repeat containing 1)
- H1-2 (H1.2 linker histone, cluster member)
- H2AC6 (H2A clustered histone 6)
- H2AC8 (H2A clustered histone 8)
- H2BC12 (H2B clustered histone 12)
- H2BC12L (H2B clustered histone 12 like)
- H2BC5 (H2B clustered histone 5)
- H2BC6 (H2B clustered histone 6)
- H2BC7 (H2B clustered histone 7)
- H2BC8 (H2B clustered histone 8)
- H2BC9 (H2B clustered histone 9)
- IGL (immunoglobulin lambda locus)
- IL24 (interleukin 24)
- INSM1 (INSM transcriptional repressor 1)
- KLK10 (kallikrein related peptidase 10)
- LMO3 (LIM domain only 3)
- MAFF (MAF bZIP transcription factor F)
- MMP9 (matrix metallopeptidase 9)
- NR4A3 (nuclear receptor subfamily 4 group A member 3)
- PAWR (pro-apoptotic WT1 regulator)
- PCK1 (phosphoenolpyruvate carboxykinase 1)
- PDLIM5 (PDZ and LIM domain 5)
- PECR (peroxisomal trans-2-enoyl-CoA reductase)
- PLOD2 (procollagen-lysine,2-oxoglutarate 5-dioxygenase 2)
- PMAIP1 (phorbol-12-myristate-13-acetate-induced protein 1)
- PODXL (podocalyxin like)
- RBP4 (retinol binding protein 4)
- RHOB (ras homolog family member B)
- RPS27L (ribosomal protein S27 like)
- SCD5 (stearoyl-CoA desaturase 5)
- SCUBE2 (signal peptide, CUB domain and EGF like domain containing 2)
- SERPINA1 (serpin family A member 1)
- SERPINB2 (serpin family B member 2)
- SPON1 (spondin 1)
- SQOR (sulfide quinone oxidoreductase)
- TARP (TCR gamma alternate reading frame protein)
- THBS1 (thrombospondin 1)
- TPBG (trophoblast glycoprotein)
- TYROBP (transmembrane immune signaling adaptor TYROBP)
- VDAC1 (voltage dependent anion channel 1)
- XIST (X inactive specific transcript)
- ZMAT3 (zinc finger matrin-type 3)
- ZW10 (zw10 kinetochore protein)

Down-regulated or lower (43):
- MDK (midkine)
- DEFB1 (defensin beta 1)
- MFAP2 (microfibril associated protein 2)
- RBP1 (retinol binding protein 1)
- CARMIL1 (capping protein regulator and myosin 1 linker 1)
- S100A7 (S100 calcium binding protein A7)
- TOP2A (DNA topoisomerase II alpha)
- KDELR2 (KDEL endoplasmic reticulum protein retention receptor 2)
- IFITM1 (interferon induced transmembrane protein 1)
- CSGALNACT1 (chondroitin sulfate N-acetylgalactosaminyltransferase 1)
- IFITM3 (interferon induced transmembrane protein 3)
- WWTR1 (WW domain containing transcription regulator 1)
- PACSIN3 (protein kinase C and casein kinase substrate in neurons 3)
- CITED2 (Cbp/p300 interacting transactivator with ED-rich tail 2)
- MKNK2 (MAPK interacting serine/threonine kinase 2)
- CFI (complement factor I)
- MLLT11 (MLLT11 transcription factor 7 cofactor)
- OPN3 (opsin 3)
- KIT (KIT proto-oncogene, receptor tyrosine kinase)
- HSPA2 (heat shock protein family A (Hsp70) member 2)
- PTGIS (prostaglandin I2 synthase)
- UBE2C (ubiquitin conjugating enzyme E2 C)
- CDK1 (cyclin dependent kinase 1)
- TPD52L1 (TPD52 like 1)
- SLC1A1 (solute carrier family 1 member 1)
- WFDC2 (WAP four-disulfide core domain 2)
- UBE2A (ubiquitin conjugating enzyme E2 A)
- ALDH1A1 (aldehyde dehydrogenase 1 family member A1)
- ERBB3 (erb-b2 receptor tyrosine kinase 3)
- PGM1 (phosphoglucomutase 1)
- ANK3 (ankyrin 3)
- NID2 (nidogen 2)
- GULP1 (GULP PTB domain containing engulfment adaptor 1)
- MAGED1 (MAGE family member D1)
- SLC16A4 (solute carrier family 16 member 4)
- CD24 (CD24 molecule)
- EEF1A2 (eukaryotic translation elongation factor 1 alpha 2)
- BMP4 (bone morphogenetic protein 4)
- TFPI2 (tissue factor pathway inhibitor 2)
- PDGFRA (platelet derived growth factor receptor alpha)
- STK39 (serine/threonine kinase 39)
- CDC42 (cell division cycle 42)
- SFRP1 (secreted frizzled related protein 1)
